Organism: Homo sapiens
Source: Harmonizome dataset LINCS L1000 CMAP Signatures of Differentially Expressed Genes for Small Molecules
Set type: small molecule perturbation
Association: gene-small molecule associations by differential expression of gene following small molecule perturbation
Measurement: gene expression by L1000 assay

Increased expression (38):
1060P11.3, AQP3, AURKA, CD74, CHL1, CITED2, CXCL2, CXCL3, DNAJC6, EIF1, ELL2, FKBP11, GAL, GARRE1, H1-2, H2AC6, H2BC12, HLA-DPA1, HLA-DRA, HLA-DRB1, HLA-E, HMGA1, ITM2A, KRT23, MT1E,
MT1F, MT1G, MT1H, MT1HL1, MT1M, RGS10, SCGB2A2, SELENOP, SLC7A5, SOX9, SSBP2, TFPI2, TPM4

Decreased expression (46):
AKR1B10, AKR1C1, AKR1C2, AKR1C3, AKR7A2, AKR7A3, ALDH1A1, ALDOC, ANK3, ANO1, ASPH, CAT, CCNE2, CDK1, CDKN2A, CEACAM6, CSRP2, DDAH1, DLD, EGFR, EPS8, ETV1, FANCL, HMGA2, IDH1,
IDH2, KCNJ15, KYNU, LGALS3, MMP1, MTMR11, PCP4, PDGFRA, RAB31, RAD51AP1, RNASE4, SFTPA2, SFTPB, TACSTD2, TMT1A, TOP2A, TOPBP1, TPSAB1, TPSB2, TRIM2, TST

Gene list: BRD-K90382497_GW-843682X_PC3_24_h_3.33_um
